Silenced gene: GPR63
Species: Homo sapiens
Database: CM4AI KOLF21J CRISPRi Gene Perturbation Atlas, Harmonizome

Up-regulated genes (229):
BCO1, CIMAP1D, VANGL1, ASPM, ATP5ME, CD1D, VIT, ERVV-2, CBX8, ZFP42, ALDOB, P2RY8, DNAAF9, DAO, IRF2BPL, CTRL, PABPC1L2A, ETV7, NAT1, ANKRD44, OR2H2, ZNF503, RNF227, SPA17, TDO2,
SH2D7, CD34, C6orf163, MSMO1, VHL, CHRNA6, S1PR1, PYGO1, ANO9, DEUP1, ODAD1, ALDH16A1, ACKR1, MAGIX, TMEM179, PPID, PDE4DIP, HES4, FOXC2, SMIM41, SMPD3, MDC1, CDH22, UTS2R, SNAP91,
LRRK2, BHMT, FGF3, NXNL1, CRADD, CD300LG, RUNX3, RARB, SLC2A2, ZMYM4, FAM229A, MRPL53, CYP11A1, PTS, TEX52, PRR4, NDUFA1, CELF3, TMEM63C, SPESP1, SLC12A3, PRSS54, CLDN22, SLIT1, SLC22A14,
MAB21L1, OR52A5, H4C1, FAM228A, CORIN, L3MBTL1, KIFC2, OR1C1, IL18BP, ILDR2, CRYGN, CFHR3, C2orf78, MYOZ1, ZNF804B, ADGRA2, DHRSX, COMMD2, UPK1B, MUSK, ADARB1, MYH3, SMAP2, PURG, UBC,
ITGB3, GRIN1, CFAP47, NTN4, RHOU, TSPAN8, PRKAB1, FERRY3, SLC25A28, A1BG, RHOV, CHIT1, ASAH2, CLEC20A, MUCL3, LHB, FGF16, CYRIB, GDF9, TMEM139, GPR87, EVPL, ZNF436, PLB1, ZNF200,
SMKR1, MAP2K1, NPIPB7, PRSS55, LGALS4, POGK, IRF5, SST, FKBP6, TM4SF19, LY96, SHE, TMEM82, CXCR5, KRT7, H2AC15, SCN2B, DPEP1, THSD1, EDEM3, C8orf74, MUC20, PGBDF, DRD1, DNAJC5G,
GLB1L, HAL, FADD, AMDHD1, SCCPDH, ADGRG3, BDKRB2, REEP1, TTC39A, DHX40, CHRNA1, GSG1L, C2CD4D, ZNF469, RNASE1, LHX1, POU3F4, FFAR4, PSD4, TMEM132C, DCXR, SPDYE17, RASA1, GJB3, SPINK9,
UGT1A8, EHD2, PPBP, PCDH12, PLGLB1, ECE2, SPARCL1, CRTAC1, NCR3LG1, SAMD13, NRSN1, CLCN1, PDE6C, PNMA6A, PEX11G, GARIN6, NIBAN3, ABCA13, NPIPA7, DUSP9, SLC37A2, ZFHX2, PPP1R3D, CCN3, CERS3,
ELF4, LRRC71, SERTAD1, H1-6, DUOX1, GASK1A, TPTE, CCDC91, CC2D2B, UCP1, FOXS1, TMPRSS7, CFAP97, ETV2, TKTL1, NPSR1, PIRT, ECHS1, PNPLA1, MYO1A, MT1M, ASPA, AMZ1, HNRNPA1L2, SPINK4,
COMMD5, ARHGDIG, XK, MOCS3
